Organism: Homo sapiens
Source: Enrichr library LINCS L1000 Chem Pert Consensus Sigs
Set type: genes differentially expressed after treatment with a drug or compound
Resource: https://maayanlab.cloud/sigcom-lincs/#/Download

Up-regulated or higher (246):
A2M, ABAT, ACP5, ACTA1, ACTA2, ADAM8, ADK, ADO, AK1, AMIGO2, AMPD1, ANXA4, APMAP, BHLHE41, BTG3, C1RL, C3, C7, CAMKK2, CAPN2, CCL18, CCND2, CCNF, CD34, CD52,
CD59, CD69, CDH11, CES1, CETN2, CFAP20, CLEC11A, CLIC3, COL4A5, COL4A6, COMT, CP, CPB2, CPM, CRLF1, CSRP1, CST6, CSTA, CXCL13, CYP2C8, DCTN6, DDX3Y, DHRS1, DHRS2, DNAJC9,
DNMT1, DOCK4, DRC9, DSC2, DSG3, DUSP2, DYRK4, ECM2, EHF, EIF1AY, ELANE, ENC1, ENO3, ESRP2, ETNK1, FERMT1, FEZ1, FN1, FXYD3, FXYD6, GABARAPL2, GABRP, GALNT1, GAS1, GFAP,
GGA1, GLUL, GMNN, GPX7, GSTM3, GUCY1A1, GZMA, GZMB, GZMH, HNMT, HOPX, HPGD, IFI30, IFNG, IGFBP1, IL1R1, IL1RN, INHBA, IRF6, ITIH2, KDM5D, KLK10, KLK5, KLRK1, KRAS,
KRT13, KRT14, KRT16, KRT17, KRT19, KRT24, KRT5, KRT6A, KRT6B, LEPROTL1, LGALS1, LPL, LTF, MAMLD1, MAOB, MEAK7, MGST3, MICAL2, MKNK1, MMP7, MMP9, MREG, MSMB, MT1E, MT1F,
MT1G, MT1H, MT1HL1, MT1X, MXRA7, MYBPC1, NDRG2, NFATC3, NFIB, NFIL3, NME5, NPR3, NPRL2, NR1H3, NR2F1, NUDT9, NXN, OBSL1, ORM1, PAGE4, PALLD, PAPSS1, PCLAF, PCNA, PDE4DIP,
PDGFRA, PDLIM3, PEG3, PGC, PI3, PIEZO1, PIGG, PIK3R1, PKP1, PLA2G4C, PLA2G7, PLEKHA5, PLSCR3, POLR2F, PPIF, PRDX4, PSD3, PSMD10, PTN, RAB13, RAB20, RAB5IF, RAMP1, RANBP9, RARRES1,
RBP1, REEP5, RER1, RGL2, RPL10, RPS4Y1, RSRP1, S100A14, S100A2, S100A6, S100A7, S100A8, S100A9, S100P, SCGB1A1, SCPEP1, SCRG1, SDC4, SERPINA1, SERPINA3, SERPINB3, SERPINB5, SERPINB6, SFN, SFTPA2,
SFTPD, SIGLEC15, SLC1A1, SLC24A3, SLC2A5, SLC43A1, SLC4A4, SLC75A1, SLPI, SNAI2, SPINK2, SPRR3, SRC, STK26, SUB1, SUSD4, SYNM, TACSTD2, TBC1D2B, TBCB, TCF21, TEX10, TFAM, THAP11, THAP12,
TJP2, TM4SF4, TMBIM1, TMEM100, TMEM14A, TMEM231, TMOD1, TNIP2, TPM2, TRPS1, TULP3, UAP1, UPK1B, VAMP3, VCAM1, VPS72, WNT5A, XYLT1, YBX3, ZBED2, ZNF185

Down-regulated or lower (245):
RFC2, AZGP1, TFF1, TRIM44, ZNF611, AKR1C3, SYT1, PLK2, FOLR1, BAZ2B, TGFBR2, SCGB2A1, CDHR1, TFF3, REG1B, FKBP9, DCLK1, POLR1D, DEFA5, SPOCK1, IGF2BP3, TKT, HMOX1, SLC38A1, TAX1BP1,
HEBP2, TAC1, HSPA6, ASNS, TFDP2, CYFIP2, ZNF160, OPHN1, ADM, NDRG1, AHNAK2, ARPC3, PLVAP, SMAP1, RRS1, VEZF1, FCER1A, SEC61G, EMX2, KDM6A, CLCA1, DUSP1, CDKN1A, TUBB2B, R3HDM4,
TNFAIP8, GCH1, LAMP5, CST1, YWHAE, MDFIC, MID1, FABP4, LOX, MTCL1, EPB41L3, GNA13, GTF2H3, PDZK1IP1, GSTA1, MBNL2, SCGB2A2, STC1, PRKDC, HSPB8, MKNK2, PNMA2, EPHA3, EEIG1, CEACAM5,
RREB1, CITED2, HOXB7, ABHD11, CA2, AUTS2, ACKR3, EDNRB, REG3A, PEG10, ENPEP, FGL2, AOC1, SKAP2, CST4, SLC3A1, PRKCSH, STXBP2, COL9A3, KPNB1, P3H2, DNMBP, RNF128, ZNF721, FGF13,
MX2, DKK3, THBD, SLC7A11, FCGBP, SST, FGFR1, RPL36, IL24, ERBIN, BMP7, SMC1A, CA12, TGFBI, COL15A1, DDIT4, ARL4A, TLK2, CDC25B, PGAM1, UGT8, MMP3, EPHX1, HERPUD1, SCG2,
MAPKAPK2, APOLD1, NRN1, STC2, EGLN3, IGFBP5, ZNF91, GDF15, COXFA4L2, CD36, ITGA4, CLEC2B, ATP8B1, HNRNPH1, TSPAN12, TMEM158, RPS6KB1, OSBPL10, PFDN4, NQO2, VWF, NEFH, L1CAM, RUBCNL, NFKB2,
USP9X, ACSL1, FRY, SCGB1D2, ZRSR2, TNFRSF11B, HOXB5, MET, CERS6, SWAP70, UBA1, CDKN1C, HOXB6, NUAK1, SPINK4, ERBB4, STX1A, EPHB2, PRKAR2B, ANK2, CLDN3, SCD5, MUC2, STMN2, HOXD1,
TENM3, LRP4, PCSK1, LEF1, TSC22D2, NETO2, GNG11, PLIN2, HOXB2, PRUNE2, EZR, SLC46A3, ENO2, RCN1, ASPH, COTL1, FUT8, DACH1, GREM1, TUBB2A, HMG20B, PTGER3, MARCKS, COL18A1, RASAL1,
TYRP1, SDCBP, HDDC2, FCMR, KLF4, CEMIP, CD55, CCNI, MYC, API5, TBCA, REG1A, SOX17, F2RL1, CCT6A, SHOX2, NRXN3, CES3, AEBP1, DEFA6, ZNF652, EIF1AX, PUM2, PRDX2, MEOX2,
PELI1, TCF7, IFRD1, TNFSF10, CCNC, MFAP5, PCP4, CXCL14, CYP26A1, UCP2, SPRY2, ALCAM, CDH16, NEDD9, LSM5, PELO, BSG, MZT2A, FGF9, TRIM2

Set: SA-102695
